Gene set: MBOAT2
Species: Homo sapiens
Database: Harmonizome dataset CM4AI KOLF21J CRISPRi Gene Perturbation Atlas
Description: membrane bound O-acyltransferase domain containing 2.  (NCBI Entrez Gene Database, 129642)
Set type: gene perturbation
Association: gene-gene perturbation associations by differential expression of gene A following perturbation of gene B
Measurement: gene expression by RNA-seq

Increased expression (239):
ZBTB12, IDI2, HGD, CRYBA1, ASNS, SPEF1, SPI1, PRR35, NIPSNAP3B, HCK, CREG2, ERICH6B, CHRDL2, TNFRSF13B, ANGPTL3, WDR93, DYDC1, ASIC3, SERPINE3, CD27, GFY, RNF227, LOXHD1, CSP2, KCNJ1,
MFAP4, PDE6A, TNFSF10, MYO7B, NEU4, MSC, SIGLEC7, HECA, ZNF287, RAB44, ATP13A4, ELAVL4, FRMD3, CES3, WEE2, GPR4, TSSK6, TMPRSS11F, PLEKHG7, DNAJC5B, UCN, LILRB3, CXorf65, PLIN1, OSR2,
CRB1, FDXR, SPINT3, GPR151, SIRPB1, SOX18, FAM131A, DPEP2, MS4A4E, IGFL3, LIPH, DUXB, SCN2B, SDR9C7, IGFL4, PERM1, ANKRD26, CNTNAP4, LOC124905976, PNMA8B, IRAG2, OTOF, GBP3, ZAR1, ST6GALNAC2,
GPR35, MYH8, CXCL13, ELOVL3, SMIM36, FAM237B, SMIM38, TEKTL1, TMT1B, LOC124904542, H3C3, TMEM272, TEX13D, TMEM270, PLPP4, DEPP1, TOMT, STX1A, TBC1D3B, IQCF1, FGFBP1, CCR3, MTSS1, TCF23, MYOT,
C6orf118, HSPB6, OVOL3, SCRT2, ARL5C, ZAR1L, FOXD4L5, CNTN5, TRIM31, FCMR, GRAP, ZNF441, TSPAN8, TBX10, LAMA4, CLEC6A, CSAG3, FAM107A, FOXD1, ERAL1, TNR, PXMP2, PABPC4L, LCN1, LRRIQ3,
RNASE11, HMGCS2, C16orf78, NPHS2, SUPT20HL1, KCNA6, RGS11, VTCN1, NUTM2B, ACKR3, TBC1D26, IFIH1, NAV3, FCN3, PLA2G4D, DES, TAF7L, ANKFN1, FBXO39, RIPK2, HLA-B, KLHDC1, KCNA5, ADCY4, LMX1A,
WNT2, DRC1, NYX, MOS, SH2D1A, CYP26B1, PCDHA13, CTXN2, MESP1, ITGB7, TF, FCRLB, YBX3, AKR7A2, MB, MMRN1, CYSRT1, MEIG1, C3orf22, APOA1, TRPC5OS, NCKAP1L, CACNG3, MMP13, CCDC83,
DDX53, B3GNT6, AVP, BMP3, MYO16, GSTT2, LCN10, PER3, SPAG6, ADAMTSL1, TRAF3IP3, PTGER1, TGM6, CD80, CACNA2D4, ANKRD2, CLCNKA, TNIP3, TRPV5, TTC36, RFPL2, SLC9C2, PADI6, ARHGEF15, STRA8,
TICRR, POC1A, RPL23, PARP1, MYO10, ARK2C, NEURL2, DOT1L, MAP3K3, DLGAP4, EHMT2, POLR1G, ITSN2, FGFR4, COPZ1, PLAUR, ARFGEF2, DHPS, CEBPG, CYP11A1, SCAND3, SNAPC4, TTC32, CYB5R4, NEFM,
STRN, LSM5, LSG1, SPRING1, ZNF512B, BKGD, PDGFRL, RUMY4, DIP2A, ZNF136, NBPF26, SPATA12, SECISBP2L, NUP210L

Decreased expression (112):
MBOAT2, FSTL5, ERICH5, F3, FAM131B, ELL3, MSRB1, CD163L1, CDH15, CA12, JAK3, TLL1, WSCD1, SPMIP4, CCDC6, SPDYE2, FAM169A, ZNF511, DENND2D, METTL27, PLAAT5, ABLIM2, RCAN3, SYNCRIP, PANK4,
ADD2, PSMD11, SCP2, TMC3, RHBDL2, BCL2, HEXIM2, ADRA1D, COL16A1, ACOT2, KATNAL1, VPS16, SLC9A9, RASL10A, CYP2F1, SRPX, ART4, LMNTD1, EPOP, F7, PTAFR, DEGS2, SSTR1, C7orf57, PLB1,
APOLD1, SPOPL, NR1I2, CCNB1IP1, FGF22, SLC46A1, GLIS1, ISL1, C1orf105, AGR2, KLRD1, ITGA11, KCNK2, POTEF, KLHL41, WNT3, TMC1, LIF, PHYHIPL, CCDC27, SYNPO, MYC, RAD21, GART, SENP7,
CENPU, TPBG, NEDD4L, CLDN11, ADIPOR2, ALDOA, EXOC1, SRD5A3, DCHS1, PAIP1, TMEM37, TOR1B, IKZF1, TMEM126A, APOE, EFCAB10, FBXO43, BROX, GMCL1, ADAM32, FBLN5, FOXI3, CCSAP, SEMA7A, MAP4K3,
PCNP, PPP2R5D, DUS2, PRX, IDH2, SLC35F4, GOLIM4, RGPD6, RSU1, RAD54B, PHYKPL, ST13
